CPC006 MDST8 6H-chr 2797-80.0
Homo sapiens, Enrichr library LINCS L1000 Chem Pert

Set type: genes differentially expressed after treatment with a drug or compound
Resource: https://clue.io/

Up-regulated or higher (64):
ACBD3 ADH5 AKAP8 AKT3 ANXA2P1 ANXA2P2 AP1M2 APAF1 APOOL ARG2 ASB6 ASRGL1 ATP6V0A1 ATXN2L ATXN3 BBX BUB1 C5 CA14 CCL25 CDH3 CLEC16A CYP2W1 DNAJC6 DNASE2
DPT DYRK2 FAM120A FBXL12 FN1 FOXM1 GGT1 GMDS GRWD1 GYS1 HSD17B11 ICOS IGSF9B IL13RA1 INF2 ING1 ITFG2 ITGA4 JPT2 MVB12B NFIL3 NPHP4 NPPB NUBP1 PLSCR2
PTGDR PTK2B PYCR1 RBM15B RFX1 RHOA SIGLEC8 SLC27A3 SLC29A1 SLC30A10 SPICE1 TAF4 TBC1D1 TRIM13

Down-regulated or lower (63):
- AAK1 (AP2 associated kinase 1)
- ACRV1 (acrosomal vesicle protein 1)
- AGER (advanced glycosylation end-product specific receptor)
- AKAP17A (A-kinase anchoring protein 17A)
- ALDH6A1 (aldehyde dehydrogenase 6 family member A1)
- AP3S2 (adaptor related protein complex 3 subunit sigma 2)
- APOF (apolipoprotein F)
- ARSD (arylsulfatase D)
- ASGR1 (asialoglycoprotein receptor 1)
- ASMT (acetylserotonin O-methyltransferase)
- ATP6V0E1 (ATPase H+ transporting V0 subunit e1)
- ATXN7L1 (ataxin 7 like 1)
- BBIP1 (BBSome interacting protein 1)
- BMP8B (bone morphogenetic protein 8b)
- BTN2A2 (butyrophilin subfamily 2 member A2)
- CAMK2B (calcium/calmodulin dependent protein kinase II beta)
- CAPN1 (calpain 1)
- CAPN9 (calpain 9)
- CD3E (CD3 epsilon subunit of T-cell receptor complex)
- CD7 (CD7 molecule)
- CD80 (CD80 molecule)
- CEP170 (centrosomal protein 170)
- CRCT1 (cysteine rich C-terminal 1)
- DNTTIP2 (deoxynucleotidyltransferase terminal interacting protein 2)
- DPF2 (double PHD fingers 2)
- DRAM1 (DNA damage regulated autophagy modulator 1)
- EED (embryonic ectoderm development)
- EID1 (EP300 interacting inhibitor of differentiation 1)
- ELK1 (ETS transcription factor ELK1)
- EPB41L1 (erythrocyte membrane protein band 4.1 like 1)
- EPHX2 (epoxide hydrolase 2)
- EPS8L1 (EPS8 signaling adaptor L1)
- FNDC3A (fibronectin type III domain containing 3A)
- FYN (FYN proto-oncogene, Src family tyrosine kinase)
- GAR1 (GAR1 ribonucleoprotein)
- GNAT1 (G protein subunit alpha transducin 1)
- GP2 (glycoprotein 2)
- IGF1R (insulin like growth factor 1 receptor)
- IGF2R (insulin like growth factor 2 receptor)
- IGFALS (insulin like growth factor binding protein acid labile subunit)
- IGFBP1 (insulin like growth factor binding protein 1)
- IGFBP2 (insulin like growth factor binding protein 2)
- IGHM (immunoglobulin heavy constant mu)
- IL16 (interleukin 16)
- IL1R1 (interleukin 1 receptor type 1)
- ITCH (itchy E3 ubiquitin protein ligase)
- KCNS1 (potassium voltage-gated channel modifier subfamily S member 1)
- MMP1 (matrix metallopeptidase 1)
- OPLAH (5-oxoprolinase, ATP-hydrolysing)
- P2RY2 (purinergic receptor P2Y2)
- PDE4DIP (phosphodiesterase 4D interacting protein)
- PHC1 (polyhomeotic homolog 1)
- PKLR (pyruvate kinase L/R)
- PPIE (peptidylprolyl isomerase E)
- PPP2R5D (protein phosphatase 2 regulatory subunit B'delta)
- PTPRC (protein tyrosine phosphatase receptor type C)
- PYGL (glycogen phosphorylase L)
- REEP4 (receptor accessory protein 4)
- SNX6 (sorting nexin 6)
- STX1A (syntaxin 1A)
- TEX41 (testis expressed 41)
- TUBB6 (tubulin beta 6 class V)
- ZNF586 (zinc finger protein 586)
